Gene set: dacarbazine-2754
Species: Homo sapiens
Database: Harmonizome dataset CMAP Signatures of Differentially Expressed Genes for Small Molecules
Set type: small molecule perturbation
Association: gene-small molecule associations by differential expression of gene following small molecule perturbation
Measurement: gene expression by microarray

Increased expression (97):
- CFAP68 (cilia and flagella associated protein 68)
- RAB6B (RAB6B, member RAS oncogene family)
- MYL4 (myosin light chain 4)
- ARHGEF4 (Rho guanine nucleotide exchange factor 4)
- ZCCHC24 (zinc finger CCHC-type containing 24)
- AIM2 (absent in melanoma 2)
- HECW1 (HECT, C2 and WW domain containing E3 ubiquitin protein ligase 1)
- MST1 (macrophage stimulating 1)
- FBXO41 (F-box protein 41)
- CCNP (cyclin P)
- ETV5 (ETS variant transcription factor 5)
- LTC4S (leukotriene C4 synthase)
- TBL1Y (transducin beta like 1 Y-linked)
- ELOVL2 (ELOVL fatty acid elongase 2)
- CCN3 (cellular communication network factor 3)
- VN1R1 (vomeronasal 1 receptor 1)
- EIF4G2 (eukaryotic translation initiation factor 4 gamma 2)
- CYP3A5 (cytochrome P450 family 3 subfamily A member 5)
- RCBTB2 (RCC1 and BTB domain containing protein 2)
- LHX2 (LIM homeobox 2)
- EHD2 (EH domain containing 2)
- HYAL1 (hyaluronidase 1)
- PTPRCAP (protein tyrosine phosphatase receptor type C associated protein)
- TMEM176A (transmembrane protein 176A)
- TMOD2 (tropomodulin 2)
- SLC9A8 (solute carrier family 9 member A8)
- OAZ3 (ornithine decarboxylase antizyme 3)
- RNF39 (ring finger protein 39)
- ADAM5 (ADAM metallopeptidase domain 5 (pseudogene))
- KAZN (kazrin, periplakin interacting protein)
- PKNOX2 (PBX/knotted 1 homeobox 2)
- ZCCHC14 (zinc finger CCHC-type containing 14)
- MAP4 (microtubule associated protein 4)
- SERPINB13 (serpin family B member 13)
- SNHG14 (small nucleolar RNA host gene 14)
- DYNC1LI2 (dynein cytoplasmic 1 light intermediate chain 2)
- PDK4 (pyruvate dehydrogenase kinase 4)
- RNF216 (ring finger protein 216)
- IL2RB (interleukin 2 receptor subunit beta)
- C1orf56 (chromosome 1 open reading frame 56)
- VDR (vitamin D receptor)
- MTA2 (metastasis associated 1 family member 2)
- PSG1 (pregnancy specific beta-1-glycoprotein 1)
- NDRG2 (NDRG family member 2)
- MAFK (MAF bZIP transcription factor K)
- ZC3H7B (zinc finger CCCH-type containing 7B)
- OR1D2 (olfactory receptor family 1 subfamily D member 2)
- ANXA2P1 (annexin A2 pseudogene 1)
- ZNF37BP (zinc finger protein 37B, pseudogene)
- WNT16 (Wnt family member 16)
- GRB10 (growth factor receptor bound protein 10)
- GPR15 (G protein-coupled receptor 15)
- HS3ST3A1 (heparan sulfate-glucosamine 3-sulfotransferase 3A1)
- DBP (D-box binding PAR bZIP transcription factor)
- EHD1 (EH domain containing 1)
- FRMD4A (FERM domain containing 4A)
- GLIPR1 (GLI pathogenesis related 1)
- VIM (vimentin)
- CAVIN1 (caveolae associated protein 1)
- RNF122 (ring finger protein 122)
- ANG (angiogenin)
- CYP4F12 (cytochrome P450 family 4 subfamily F member 12)
- MAU2 (MAU2 sister chromatid cohesion factor)
- PHOX2B (paired like homeobox 2B)
- APBB2 (amyloid beta precursor protein binding family B member 2)
- CDH6 (cadherin 6)
- ABO (ABO, alpha 1-3-N-acetylgalactosaminyltransferase and alpha 1-3-galactosyltransferase)
- EXOSC2 (exosome component 2)
- KIT (KIT proto-oncogene, receptor tyrosine kinase)
- ZNF518A (zinc finger protein 518A)
- CDH10 (cadherin 10)
- NR4A1 (nuclear receptor subfamily 4 group A member 1)
- RPL35A (ribosomal protein L35a)
- VAMP2 (vesicle associated membrane protein 2)
- EPHA5 (EPH receptor A5)
- PPP2CB (protein phosphatase 2 catalytic subunit beta)
- OAS2 (2'-5'-oligoadenylate synthetase 2)
- ORAI2 (ORAI calcium release-activated calcium modulator 2)
- PHF14 (PHD finger protein 14)
- SPAM1 (sperm adhesion molecule 1)
- HOXB2 (homeobox B2)
- HIVEP3 (HIVEP zinc finger 3)
- PLLP (plasmolipin)
- TNFSF9 (TNF superfamily member 9)
- ZNF175 (zinc finger protein 175)
- FLJ22184
- PTPRM (protein tyrosine phosphatase receptor type M)
- HLA-DPA1 (major histocompatibility complex, class II, DP alpha 1)
- PLXNC1 (plexin C1)
- AIF1 (allograft inflammatory factor 1)
- SH2D3A (SH2 domain containing 3A)
- SLC8B1 (solute carrier family 8 member B1)
- GLRA3 (glycine receptor alpha 3)
- AGXT (alanine--glyoxylate aminotransferase)
- IL6R (interleukin 6 receptor)
- SLN (sarcolipin)
- DOK4 (docking protein 4)

Decreased expression (100):
ZNF350 ENTREP1 TOP6BL APH1B CDK3 CWC25 TRAPPC14 DSCAM PEX26 ARL15 MBTD1 CCDC85C ZNF205 GALNT14 MMP9 LNPEP SLC22A4 ADAM15 VCPIP1 NDRG1 DDX6 CDKN1A BICRA SETD1A FAAP100
MTERF1 PODXL FBXO46 BMP4 ALS2CL VPS39 SLC35F5 CHKB SLC9D1 FLCN SAYSD1 LIG4 PPT2 MXD3 BCL11B DFFB PLA2G15 IDI2-AS1 ZCWPW1 HERC6 NOL12 BCORL1 NPFFR1 GSTCD HP1BP3
FOXRED2 PARPBP PC NIPAL2 LMNB1 RNF170 CISH ENO2 C9orf40 SMPD2 ULK1 PLA2G10 CCDC121 MRNIP GDAP2 MEX3C TRAF6 OR7E47P ARMC6 SMG1 MTCP1 DLEU2 PPIP5K2 TSPAN5 SPIDR
PRKAA1 C5AR2 PACSIN2 ASH1L ZBTB6 CYP26A1 B3GNT2 INCENP ADCY6 PCDHA6 COL9A2 ZDHHC24 ERN2 NPL ARSB MKLN1 ENTPD7 TCP10L3 ITPKB ZNF212 MINDY1 TRAPPC2 SOX9 TUBA3D GFOD1
